Organism: Homo sapiens
Source: Enrichr library LINCS L1000 Chem Pert Consensus Sigs
Set type: genes differentially expressed after treatment with a drug or compound
Resource: https://maayanlab.cloud/sigcom-lincs/#/Download

Up-regulated or higher (244):
ASAP2, SELENOP, DYNC2LI1, LDB2, TCTA, MAGEA3, ATP6V0E2, SPON1, AXL, CAMLG, SLC3A1, LMO2, CDC7, CLDN3, NME7, SRGN, CDK14, COX7B, EIF5A, ARNT2, HLA-DQB1, PON2, DOK5, CLDN10, PDP1,
GPM6B, TMEM45A, THAP10, SPAG16, BHLHE41, CXADR, NPY1R, PLA2G2A, NXT2, AKAP12, ADH1B, NMU, IFT38, FAM171A1, ATOX1, ADAMTS1, CXCL12, SCGB1D2, MRPS33, XPNPEP1, TNIK, DZANK1, RAB40B, AHR, NR2F2,
ADIRF, GNAS, PSD3, DEFB1, TSPAN6, FXYD6, ID1, ICAM2, TSC22D1, NDUFB1, MAGEH1, PALMD, GABRP, CD40, GPRC5B, ITGA10, CHL1, PROM1, NFIB, HSPA14, MNS1, KLF9, ST6GALNAC5, BLNK, C3,
DNAJB4, SCGB2A1, HSPA12A, CFI, RBP1, SFRP1, HLA-DMB, TNFSF10, ARMCX1, SSX2IP, RELN, MMP7, TCEA2, ALDH1A3, CHEK2, HLF, ALDH3A2, CX3CR1, NEDD4L, FCER1A, SACS, MGP, PPFIBP1, CHST1, REEP1,
TMEM255A, MSLN, KLF2, PAPSS2, ATG16L1, MRPL40, HDAC9, F13A1, NDUFA1, ID3, PDLIM3, PNMA2, CDKN2C, ANXA1, IFT52, IFT27, NNMT, ARHGEF9, FMOD, SFXN3, KRT7, LTF, SERHL2, SCARA3, NUAK1,
PDZD2, MAMLD1, MGST2, PIN4, SLPI, SERPINA5, NDRG2, PNMA8A, TUBA4A, CES1, PODXL, TMT1A, DHRS2, TMSB15A, S100A8, MAN2B1, POLE2, ST6GAL1, CLU, NR1D2, ALDH3A1, CYP1B1, RNASE6, PDCD4, BCHE,
TSPYL5, RBX1, S100A2, METRN, PTPRN2, PADI2, FABP6, TNNT1, PDLIM4, RTN1, ARHGDIB, MT1X, TXNDC9, CHRDL1, IFITM3, PRKAR2B, NRN1, RGS4, RARRES1, PARP2, PIP, FAM114A1, FABP4, OPHN1, SGK1,
RPA3, CP, TCEAL9, ZNF226, CFB, DOCK4, ANXA2, CDC25B, EDN3, MTCL2, CCK, PRKACB, SYBU, MT1F, NME5, VTCN1, SLC26A2, TNS2, PLSCR4, IFT70A, ARHGEF40, ANG, SCG5, MAGI2, NCAM1,
CCNA1, MLF1, RNF167, EPN2, MT1E, NRGN, FOXG1, TUBA1A, TFPI2, C2CD2, MAGEA6, RAI2, PCK1, LYVE1, RARRES2, BMI1, DMD, SERPINB9, SLC44A4, HEY1, GRIA2, RAB13, EMX2, SPARCL1, CLDN8,
AQP3, NBEA, FCGBP, BTG3, UPK1B, WT1, MUC16, KRT15, ISYNA1, NFKB2, PEG3, CRIP2, SRGAP3, CSTA, ADGRL2, TMEM100, NCALD, LIMS1, CYP4B1

Down-regulated or lower (249):
ABCB6, ACSL1, ACTA2, ACTC1, ADGRG1, ADI1, ADM, AGR2, AIM2, ALDH5A1, ALOX5AP, AMIGO2, ANXA3, AOC1, ARAP2, AREG, ARG1, ARHGAP1, ARHGEF12, ARHGEF18, ASS1, ATF4, ATP6V1G1, AURKB, BCL2A1,
BMP2, BPGM, BPI, BSG, BSPRY, C5, CA2, CADM1, CALB1, CALML3, CAPRIN1, CD3D, CD46, CD69, CD99, CDA, CDCA4, CDH1, CEACAM1, CEACAM8, CEBPG, CENPE, CGA, CGGBP1, CHAC1,
CLC, CLIC3, COL5A1, CPA3, CRISPLD2, CRYBG1, CSF2RB, CTBP2, CTSK, CTSZ, CXCL10, CXCL11, CXCL13, CXCL9, CYB561, CYFIP2, DCLRE1C, DHCR7, DNMT1, DPM2, EEIG1, ELAVL1, ELN, ENPP2, EPB42,
EPHA3, ESRP2, FABP5, FAM120A, FBLN1, FBLN2, FBN1, FBN2, FBP1, FBXW2, FCGR3B, FERMT1, FGFBP1, FKBP9, FLNB, FOXO1, FST, FSTL3, FZD5, GABRE, GALNS, GDE1, GDF15, GLB1L2, GLS,
GLUL, GNS, GPX2, GSE1, GSTM3, GSTP1, HACD1, HACD3, HAL, HBD, HEPH, HLA-B, HMG20B, HNRNPH3, HOXB6, HSPA5, HSPB8, ICAM1, IDO1, IGF2BP3, IGF2R, IL32, IMPA2, INHBA, IQGAP1,
ITGAE, KCNJ15, KCTD5, KIT, KLF7, KLK10, KLK11, KRT1, LGALS3BP, LPCAT1, LPIN1, MAN2A1, MAP1LC3B, MAP7, MCCC2, MED13, MFAP2, MMP12, MMP3, MTCL1, MX1, MYB, NBPF10, NDRG1, NEFH,
NFATC3, NKX2-1, NRBF2, P2RX5, PALLD, PBX3, PCDH9, PERP, PGAM1, PGD, PI3, PIEZO1, PIM1, PLA2G15, PLCXD1, PNMA1, POGK, POPDC3, PRPF4, PRRC2B, PSAT1, PSG5, PTPN1, PTPN13, RAB25,
RALB, RBM47, RBPJ, RC3H2, RCAN1, RHOBTB3, RHOF, RNF128, RXRA, S100A12, S100P, SCD, SDC4, SELE, SEMA4D, SERPINB4, SERPINF1, SERTAD2, SET, SH3TC1, SH3YL1, SIRT3, SLC12A7, SLC14A1, SLC16A6,
SLC2A1, SLC31A2, SLC35D1, SLC38A1, SLC39A6, SLC3A2, SLC7A5, SLCO4A1, SMPDL3A, SORD, SPEN, SPINK1, SPRY2, SPTLC1, SRC, SRSF1, STC2, SULF1, TAGLN, TATDN2, TENT5A, TFF3, TIGAR, TIMP3, TLK2,
TNFRSF21, TNIP1, TOR1B, TPM4, TPSAB1, TPSB2, TSC22D3, TTC39A, TUBB2A, TUBB2B, TXNIP, UBB, UPP1, VEGFA, VEGFC, VEZF1, VNN1, VPS72, WFDC1, WNK1, ZBTB18, ZFAND5, ZNF281, ZNF586

Gene list: SA-419050
